24hr carbamazepine
Rattus norvegicus, Enrichr library TG GATES 2020

Set type: genes differentially expressed in rat or human cells and tissues after a compound
Resource: https://toxico.nibiohn.go.jp/english/

Genes (701):
Daam1, Aimp2, G0s2, LOC102554026, Sack1d, Srpk1, Zfp958l1, Phgdh, Kif14, Lox, Acot4, Tmem86a, Tubb4b, Cenpq, Fbxo27, P4ha1, Snrnp25, Uba5, LOC100912031, Trmt61a, Pdia5, Myo1b, Timm21, Lcmt1, Atad2,
Cct3, Nup85, Acss2, Mcm7, Gfra3, Mybl1, Ddx39a, Rapgef4, Bola1, Rexo4, Prodh1, Gmnn, Ddx18, Kif23, Cacybp, Bmf, Abcc4, Mtmr7, Sgsm3, Smc4, Aldh5a1, Dnajb6, Ppan, Cers6, Crem,
Fam72a, Acox3, Pdcl1-ps1, Aox1, Mgme1, Gsta3, Pcmtd2, Setd4, Cdk2, Ttk, Gbp7, Cyp3a9, Ccne2, Fga, IFI211, Polr1f, Prnp, Rrp12, Impdh2, Cidea, Ifrd2, Pde4b, Isg20, Zfp275, Snrpf,
Ube2s, Acsl5, Tom1l2, Rnf125, Cyp7a1, Fabp2, Hacd1, Pclaf, Isoc2b, Mphosph6, Wfdc21, Por, LOC102546432, Rerg, Tma16, Enpp5, Chordc1, Slco1a6, Serpina7, Slc20a2, Foxa1, Ncaph2, Sesn1, Tyms, Ggcx,
Gtf2h1, Wee1, Fmo1, Ndufaf4, Rfc5, Gldc, Usp1, Nuf2, Ca3, Azin2, Copg2, Gbgt1, Dut, Rpa2, Id2, Npas2, Zfp385a, Tnfaip3, Nat8, LOC134484068, Hoga1, Slbp, Acot2, Mrpl14, Got1,
Hnrnpa3, 2610008E11Rikl, Ca5a, Rdh11, Pola1, Pprc1, Abca8a, Emg1, Slc35d2, Eef1e1, Armc9, Gpatch4, Cavin3, Stx17, Ube2h, Sephs2, Lama5, Slc13a4, Eml4, Ppil3, Gclm, Pa2g4, Zfp266, Dpt, Pigx,
Slc17a3, Ethe1, Exosc1, Pcna, Pex11a, Lancl1, Trib3, Ccno, Psmd7, Depdc1, Txnrd1, Shcbp1, Akr1b7, Sez6, Hspb8, Adh1c, Mki67, Ccdc86, Ca14, Mnd1, Nrep, Gtse1, Fggy, Ccne1, Ipo4,
Slc3a2, Snrpa, Apmap, Lmnb1, Asf1a, Bcl2l11, Psmd1, Gstm4, Slc35e3, Pdcd4, Aplp2, Kif20b, Cyp2t1, Prps1, Haus6, Kifc1, Ufd1, Cdca3, Mix23, Snx10, Adgrv1, Nusap1, Hlcs, Cmtm6, Wwc3,
Raph1, Ccna2, Fabp4, Slco2a1, Tuba4a, Ccnb2, Gadl1, Cldn25, Psmc3ip, Mcrip2, Gnmt, Thnsl2, Brix1, Cdk1, Pdlim2, Grtp1, Zwint, Optn, Gstm3, Nqo1, Chek1, Cnot6l, Elapor1, Avpr1a, Gadd45b,
Psmd14, Nectin2, Fads3, Selenop, Mrps2, Xiap, Slc25a28, Mrpl50, Mcm6, Mylk, Exosc7, Elovl5, Rnaseh2b, Rfc4, Mafb, Ipo7, Mat2a, Lgals1, Tkfc, Dhx9, Dapk1, Bub1, Epha2, Atp1b1, Pdk1,
Slc43a2, Acyp1, Hsph1, Gpnmb, Umps, Uhrf1, Pole2, Farp2, Slc6a9, Jam2, Scnn1a, Igf2bp3, Racgap1, Cdc45, Sltm, Ptrh2, Slc25a23, Psmd12, Ugt2b1, Mturn, Filip1l, Sult2b1, E2f8, Dnajc9, Prrc2c,
Snrpa1, Them4, Zmym2, Plpp3, Sapcd2, Psmb3, Cited2, Acyp2, Ccng2, Slc38a3, Tsen15, Cep76, Chmp4c, Donson, Abcc9, Ctps1, Prcp, Sirt4, Zfp367, Sectm1b, Slc46a3, H1f0, Unkl, Me3, Gdf11,
Adrm1, Gpt2, Fen1, Fbxo46, Dnajb1, Incenp, Olr59, Ccnf, Cmya5, Hscb, Prim1, Rad18, Prim2, Sdr42e1, Dctpp1, Slc26a1, Rfc3, Tyw1, Cisd2, Slc1a2, Dpy19l3, Col12a1, Ncapd2, Hao2, Chaf1a,
Timm10b, Vnn1, Lig1, Ncapg2, Gpatch11, Gpcpd1, B4galnt1, Lepr, Inhbc, Ech1, Acly, Pdzrn3, Cyp2d4, Laptm4b, Psmc5, Mcm3, Ppih, Mrpl47, Hikeshi, Cdk14, Mrpl49, Alas1, Gulo, Fbxl5, Serpina3m,
Cdkn2c, Tm2d3, Timeless, Zfp189, Asf1b, Lss, Ndc1, Ncaph, Mad2l1, Rhbdl3, Mmgt1, Tnfrsf9, Ect2, Hes6, Gucy1b1, Ctf1, Pfkfb1, Abcd2, Rbl1, Hmgcr, Spink1, Trim59, Rrm1, Mcm4, Nup205,
Ablim1, Cth, Psma7, Timm8a1, Cemip, Fbn1, Gins4, Sdsl, Sardh, C1S1, Cryl1, Rangrf, E2f1, Naa10, Mgll, Dlgap5, Slc37a4, Arpp19, Pgp, Zdhhc2, Exo1, Gclc, Glrx2, Anxa7, Nolc1,
Oaf, Ezh2, Rnf113a2, Lrp5, Ghrl, Lgsn, Stip1, Taf1d, Akap7, Nxt1, Cep104, Thrsp, Ugdh, Cdt1, Ephx1, Sds, Psmc4, Sh3bgrl, Pklr, Cebpz, Pold1, Ptprm, Sema3c, Hirip3, Spc25,
Dhrs7, Ltbr, Phlda2, Wdr12, Dscc1, Cenpt, Tmem33, Adam15, Ivd, Sult1c2a, Jmjd6, Cimap1b, Noc2l, Naa40, Smc2, RT1-CE1, Acadsb, Slc6a6, Xpnpep2, Clcn5, TMEM167, Usp14, Cdkn3, Rfc2, Gar1,
Ube2c, Nbea, Cenpf, Aqp1, Wdr75, Htatip2, Dlgap1, Creld2, Hpf1, Mdm2, Suox, Ipo11, Veph1, Ddx17, Pbdc1, H2ax, Cyp8b1, Pttg1, Spc24, Polr3g, Atrn, Psmg2, Abcb1a, Knstrn, Chmp1b,
Aen, Atp11a, Scd, Pcp4l1, Lysmd2, Vav2, Hspa14, Nup43, Mcm5, Zwilch, Mrto4, Slc22a30, LOC102555400, Mrpl18, Psmd6, Gnl3, Rcan1, Sult1a1, Gls2, Apex1, Atp8a1, Usp10, Psmc6, Psma2, Pira2,
Cxcl13, Abcc3, Sdf2l1, Stard13, Pbk, Loxl2, Nif3l1, Bcl7c, Id1, Ahsa1, Mboat1, Nr3c1, Tcf19, Pold2, Pilra, Osbpl11, Mxd3, Mdc1, Fam89a, Psmb4, Col1a2, Mrpl55, Hacl1, Orc6, Nim1k,
Melk, Cyfip2, Pop7, Eci1, Pmf1, Sgk1, Marcks, Clybl, Col18a1, Malsu1, Tk1, Me1, Cenpn, Steap3, Bcl6b, Prc1, Stac3, Hnrnpa2b1, Rrs1, St6gal1, Pfdn2, Bbox1, Egr1, Rab30, Hdgf,
Mmgt2, Cdc20, Ptpn21, Pld1, Tomm5, Cyp3a23-3a1, Wfdc2, Ankrd37, Josd2, Psma5, Srxn1, Ccnd1, Lysmd4, Cemip2, Aqp9, Cbx5, Top2a, Hspb1, Mkrn1, Hamp, Anxa4, Cenpk, Pik3c2g, Nasp, Id4,
Stbd1, Pla2g12a, R3hdm2, Cct6a, Prxl2a, Akr1c3, Sync, Slc25a37, Yars2, Hsf1, Ca2, Meox2, Rhbdf1, Sdad1, Akr7a3, Lrp11, Topbp1, Lhpp, Ugt2a1, Aurkb, GM4961, Psmd5, Slc2a2, Il10rb, Gins1,
Creg1, Cks2, Atp6v1g1, Exosc8, Aldh6a1, Psma1, Nup93, Rnase4, Mms22l, Birc5, Rbbp8, Bcat2, Psma4, Timm9, Mthfr, Gpr19, Trim37, Tatdn3, Fabp5, Pfkp, Rprm, Ugt2b7, Gucd1, Pm20d1, Gas5,
Gm2a, Nap1l1, Zfand2a, AMD2, Aldh1b1, Hykk, Mapkapk2, Elovl6, Hsp90ab1, Nup58, Nsd3, Slc45a3, Tubb5, Cct2, Hmmr, Pdgfrb, Cdca5l1, St8sia3, Dixdc1, Aspm, Pmm1, Aurka, Sgf29, Paxip1, Impa2,
Rarb, Plpp2, Plpp7, Slc6a12, Lsm2, Nop56, Pamr1, Aldh1a1, Fasn, Cdca7, Tmbim7, Rbp7, Kif20a, Sqstm1, Gsr, Siva1, Pdk2, Haus4, Dtl, Faap20, Pno1, Fads2, Col6a3, Ccnb1, Pygl,
Phtf1, H2az1, Dmgdh, LOC102550824, Tsr1, Polr3k, Sesn2, Slc2a5, Cdo1, Acaca, Rab40b, Ska1, Kif11, MCHM2, Ddhd1, Tsc22d1, Nfia, Cdk2ap2, Ehbp1, Fgf1, Hat1, Cltb, Rpf2, Pak1ip1, Wsb1,
Hsdl2
